Organism: Homo sapiens
Source: Harmonizome dataset LINCS L1000 CMAP Signatures of Differentially Expressed Genes for Small Molecules
Set type: small molecule perturbation
Association: gene-small molecule associations by differential expression of gene following small molecule perturbation
Measurement: gene expression by L1000 assay

Increased expression (38):
XBP1 TXNRD1 HSPH1 GCLM GLRX IRF8 CD55 HSPA13 1060P11.3 ME1 SLC7A11 DNAJB9 IGKV4-1 TNFAIP6 UFM1 SEL1L3 IGKV3-20 AKR1C3 BBOX1 MMP9 KRT17 IGLJ3 CXCL8 SQSTM1 HERPUD1
CHI3L1 SOD2 BNIP3 HSPA6 HSPA1A RPS11 HMOX1 SEC22B IGHD RPL38 CEBPB BAG3 CYP1B1

Decreased expression (17):
- ADGRG6 (adhesion G protein-coupled receptor G6)
- CADM1 (cell adhesion molecule 1)
- DPYSL3 (dihydropyrimidinase like 3)
- ENPP2 (ectonucleotide pyrophosphatase/phosphodiesterase 2)
- FGG (fibrinogen gamma chain)
- FST (follistatin)
- GREM1 (gremlin 1, DAN family BMP antagonist)
- GUCY1A1 (guanylate cyclase 1 soluble subunit alpha 1)
- IFITM1 (interferon induced transmembrane protein 1)
- LAMP5 (lysosome associated membrane protein 5)
- LGALS1 (galectin 1)
- PLEKHM1 (pleckstrin homology and RUN domain containing M1)
- PLK1 (polo like kinase 1)
- RGS5 (regulator of G protein signaling 5)
- SPINK1 (serine peptidase inhibitor Kazal type 1)
- STK39 (serine/threonine kinase 39)
- TNS3 (tensin 3)

Set: BRD-K20755323_-666_A375_6.0_h_10.0_um
